Set: Cobimetinib_NCI-H460
Species: Homo sapiens
Database: Harmonizome dataset Tahoe Therapeutics Tahoe 100M Perturbation Atlas
Description: Cobimetinib perturbation in NCI-H460 cell line (Tahoe Therapeutics)
Set type: drug perturbation
Association: gene-drug perturbation associations by differential expression of gene following drug perturbation
Measurement: gene expression by RNA-seq

Increased expression (100):
PDE4D GAPDH GBE1 PM20D1 COL5A2 MYOF NAMPT AGTPBP1 BASP1 COL8A1 HSP90AB1 NEK7 PALLD SPAG9 TRIO NUCKS1 LIMCH1 KMT2C HSPD1 PDE3A ESYT2 TXNRD1 TGFBI DGKD OGA
EIF1 FTL ANXA1 RASSF8 ENO1 RBMS3 DDIT4 PLEKHA5 SMYD3 PPP1R3C WSB1 FAM13A ZNF292 RPL12 MXI1 P3H2 PABPC1 RPS6 NAP1L1 ANK3 NPM1 WARS1 PTGR1 MAP7 B2M
PRELID2 SLF1 SPTBN1 ZC3HAV1 LSAMP RPS12 AKR1C1 RBPJ CACNA2D3 ANXA2 RPS2 PDE10A ADGRB3 PTEN PCDH15 GNAS RPS3 DST TMTC2 P4HA1 CD109 SAMD4A PGK1 KMT2E EZR
ZEB2 NQO1 RPL26 MPP2 DISP1 TOP2A PRRC2C SET ASPH CANX MARCHF1 ELL2 DDX60 LMNA ZFHX3 MKI67 EIF4A1 NALF1 RPL23 NBEAL1 TPD52 STC2 USP9X ARID4B IGF1R

Decreased expression (100):
- GDA (guanine deaminase)
- CD55 (CD55 molecule (Cromer blood group))
- PITPNC1 (phosphatidylinositol transfer protein cytoplasmic 1)
- EFNA5 (ephrin A5)
- PSD3 (pleckstrin and Sec7 domain containing 3)
- NRCAM (neuronal cell adhesion molecule)
- MCL1 (MCL1 apoptosis regulator, BCL2 family member)
- CDH13 (cadherin 13)
- DOCK4 (dedicator of cytokinesis 4)
- NPAS2 (neuronal PAS domain protein 2)
- SPOCK1 (SPARC (osteonectin), cwcv and kazal like domains proteoglycan 1)
- DCBLD2 (discoidin, CUB and LCCL domain containing 2)
- CDH11 (cadherin 11)
- ADAMTS6 (ADAM metallopeptidase with thrombospondin type 1 motif 6)
- STC1 (stanniocalcin 1)
- SRGAP1 (SLIT-ROBO Rho GTPase activating protein 1)
- GRAMD1B (GRAM domain containing 1B)
- EPB41L3 (erythrocyte membrane protein band 4.1 like 3)
- VIM (vimentin)
- MAML3 (mastermind like transcriptional coactivator 3)
- RTN1 (reticulon 1)
- SEMA3A (semaphorin 3A)
- DOCK5 (dedicator of cytokinesis 5)
- CXCL8 (C-X-C motif chemokine ligand 8)
- PHLDA1 (pleckstrin homology like domain family A member 1)
- TBC1D8 (TBC1 domain family member 8)
- TFPI2 (tissue factor pathway inhibitor 2)
- FTH1 (ferritin heavy chain 1)
- PTPN12 (protein tyrosine phosphatase non-receptor type 12)
- THSD4 (thrombospondin type 1 domain containing 4)
- FMNL2 (formin like 2)
- SMOC1 (SPARC related modular calcium binding 1)
- GLIS3 (GLIS family zinc finger 3)
- AGAP1 (ArfGAP with GTPase domain, ankyrin repeat and PH domain 1)
- PCBP3 (poly(rC) binding protein 3)
- AKAP13 (A-kinase anchoring protein 13)
- RPL31 (ribosomal protein L31)
- BMERB1 (bMERB domain containing 1)
- AP1S3 (adaptor related protein complex 1 subunit sigma 3)
- ADARB2 (adenosine deaminase RNA specific B2 (inactive))
- RAB3B (RAB3B, member RAS oncogene family)
- P4HB (prolyl 4-hydroxylase subunit beta)
- PRG2 (proteoglycan 2, pro eosinophil major basic protein)
- EGR1 (early growth response 1)
- COL4A5 (collagen type IV alpha 5 chain)
- ESM1 (endothelial cell specific molecule 1)
- PYGL (glycogen phosphorylase L)
- TFPI (tissue factor pathway inhibitor)
- COL4A6 (collagen type IV alpha 6 chain)
- BCAR3 (BCAR3 adaptor protein, NSP family member)
- MCTP1 (multiple C2 and transmembrane domain containing 1)
- TPT1 (tumor protein, translationally-controlled 1)
- VCL (vinculin)
- ZSWIM6 (zinc finger SWIM-type containing 6)
- CTSL (cathepsin L)
- SERPINE2 (serpin family E member 2)
- NT5E (5'-nucleotidase ecto)
- CD44 (CD44 molecule (IN blood group))
- CALM1 (calmodulin 1)
- DUSP4 (dual specificity phosphatase 4)
- NHSL1 (NHS like 1)
- INTS6 (integrator complex subunit 6)
- SHANK2 (SH3 and multiple ankyrin repeat domains 2)
- CXCL1 (C-X-C motif chemokine ligand 1)
- ADGRD1 (adhesion G protein-coupled receptor D1)
- SLC39A8 (solute carrier family 39 member 8)
- RGS2 (regulator of G protein signaling 2)
- WWTR1 (WW domain containing transcription regulator 1)
- LAMB1 (laminin subunit beta 1)
- RPS24 (ribosomal protein S24)
- MTHFD2L (methylenetetrahydrofolate dehydrogenase (NADP+ dependent) 2 like)
- BMP6 (bone morphogenetic protein 6)
- ANTXR1 (ANTXR cell adhesion molecule 1)
- ITGB5 (integrin subunit beta 5)
- IGF2BP2 (insulin like growth factor 2 mRNA binding protein 2)
- EPHA4 (EPH receptor A4)
- VMP1 (vacuole membrane protein 1)
- CDCP1 (CUB domain containing protein 1)
- ITGA2 (integrin subunit alpha 2)
- EVA1C (eva-1 homolog C)
- CLMP (CXADR like cell adhesion molecule)
- BRIP1 (BRCA1 interacting DNA helicase 1)
- CAPN2 (calpain 2)
- PRRC2B (proline rich coiled-coil 2B)
- PAPPA (pappalysin 1)
- PCED1B (PC-esterase domain containing 1B)
- GNB1 (G protein subunit beta 1)
- HMGA2 (high mobility group AT-hook 2)
- RANBP17 (RAN binding protein 17)
- LAMA5 (laminin subunit alpha 5)
- NABP1 (nucleic acid binding protein 1)
- SLC25A37 (solute carrier family 25 member 37)
- NTSR1 (neurotensin receptor 1)
- AKAP12 (A-kinase anchoring protein 12)
- ARHGAP5 (Rho GTPase activating protein 5)
- MACF1 (microtubule actin crosslinking factor 1)
- FAM107B (family with sequence similarity 107 member B)
- ATP13A3 (ATPase 13A3)
- CREM (cAMP responsive element modulator)
- MSN (moesin)
